# Clobetasol propionate_HEC-1-A

Organism: Homo sapiens
Source: Harmonizome dataset Tahoe Therapeutics Tahoe 100M Perturbation Atlas
Set type: drug perturbation
Association: gene-drug perturbation associations by differential expression of gene following drug perturbation
Measurement: gene expression by RNA-seq

Clobetasol propionate perturbation in HEC-1-A cell line (Tahoe Therapeutics)

Increased expression (100):
- HSPA5 (heat shock protein family A (Hsp70) member 5)
- HSP90B1 (heat shock protein 90 beta family member 1)
- GOLGA4 (golgin A4)
- CANX (calnexin)
- AHNAK (AHNAK nucleoprotein)
- APP (amyloid beta precursor protein)
- ZNF292 (zinc finger protein 292)
- RPL7 (ribosomal protein L7)
- KDM3A (lysine demethylase 3A)
- CALR (calreticulin)
- HDLBP (high density lipoprotein binding protein)
- RNF145 (ring finger protein 145)
- HELZ (helicase with zinc finger)
- OGA (O-GlcNAcase)
- LMAN1 (lectin, mannose binding 1)
- TTC3 (tetratricopeptide repeat domain 3)
- RAB1A (RAB1A, member RAS oncogene family)
- AFDN (afadin, adherens junction formation factor)
- GFPT1 (glutamine--fructose-6-phosphate transaminase 1)
- RPL12 (ribosomal protein L12)
- CAMTA1 (calmodulin binding transcription activator 1)
- RLF (RLF zinc finger)
- MATR3 (matrin 3)
- SEC31A (SEC31 homolog A, COPII component)
- PGK1 (phosphoglycerate kinase 1)
- SSR3 (signal sequence receptor subunit 3)
- RPL13A (ribosomal protein L13a)
- FLNA (filamin A)
- USP9X (ubiquitin specific peptidase 9 X-linked)
- TFG (trafficking from ER to golgi regulator)
- SEC24D (SEC24 homolog D, COPII component)
- EIF1 (eukaryotic translation initiation factor 1)
- ANKHD1 (ankyrin repeat and KH domain containing 1)
- PDIA4 (protein disulfide isomerase family A member 4)
- PPP2R2A (protein phosphatase 2 regulatory subunit Balpha)
- GOLGB1 (golgin B1)
- PHF3 (PHD finger protein 3)
- UBR5 (ubiquitin protein ligase E3 component n-recognin 5)
- STT3B (STT3 oligosaccharyltransferase complex catalytic subunit B)
- UBR4 (ubiquitin protein ligase E3 component n-recognin 4)
- AKAP9 (A-kinase anchoring protein 9)
- AFF4 (ALF transcription elongation factor 4)
- FHIP1A (FHF complex subunit HOOK interacting protein 1A)
- DNAJC3 (DnaJ heat shock protein family (Hsp40) member C3)
- CLINT1 (clathrin interactor 1)
- ERO1A (endoplasmic reticulum oxidoreductase 1 alpha)
- KMT2E (lysine methyltransferase 2E (inactive))
- MTDH (metadherin)
- SPTAN1 (spectrin alpha, non-erythrocytic 1)
- RPL35A (ribosomal protein L35a)
- LCORL (ligand dependent nuclear receptor corepressor like)
- SPOPL (speckle type BTB/POZ protein like)
- GOLGA2 (golgin A2)
- MON2 (MON2 regulator of endosome-to-Golgi trafficking)
- MINDY2 (MINDY lysine 48 deubiquitinase 2)
- NPM1 (nucleophosmin 1)
- GBE1 (1,4-alpha-glucan branching enzyme 1)
- RPL4 (ribosomal protein L4)
- RPL26 (ribosomal protein L26)
- PDIA5 (protein disulfide isomerase family A member 5)
- COG5 (component of oligomeric golgi complex 5)
- DIS3 (DIS3 exosome endoribonuclease and 3'-5' exoribonuclease)
- NAMPT (nicotinamide phosphoribosyltransferase)
- NCKAP1 (NCK associated protein 1)
- BTAF1 (B-TFIID TATA-box binding protein associated factor 1)
- RPL23 (ribosomal protein L23)
- UBQLN1 (ubiquilin 1)
- USP3 (ubiquitin specific peptidase 3)
- PDIA3 (protein disulfide isomerase family A member 3)
- TRA2A (transformer 2 alpha homolog)
- PJA2 (praja ring finger ubiquitin ligase 2)
- TOP2B (DNA topoisomerase II beta)
- YTHDC1 (YTH N6-methyladenosine RNA binding protein C1)
- TMED2 (transmembrane p24 trafficking protein 2)
- EEF1A1 (eukaryotic translation elongation factor 1 alpha 1)
- PDIA6 (protein disulfide isomerase family A member 6)
- CTNNB1 (catenin beta 1)
- MIER1 (MIER1 transcriptional regulator)
- DNAJC25 (DnaJ heat shock protein family (Hsp40) member C25)
- BIRC6 (baculoviral IAP repeat containing 6)
- RPL19 (ribosomal protein L19)
- EIF4A2 (eukaryotic translation initiation factor 4A2)
- WAC (WW domain containing adaptor with coiled-coil)
- AUH (AU RNA binding methylglutaconyl-CoA hydratase)
- UBXN7 (UBX domain protein 7)
- DYNC1H1 (dynein cytoplasmic 1 heavy chain 1)
- BNIP3L (BCL2 interacting protein 3 like)
- PPP3R1 (protein phosphatase 3 regulatory subunit B, alpha)
- DDX17 (DEAD-box helicase 17)
- NUP58 (nucleoporin 58)
- WDFY3 (WD repeat and FYVE domain containing 3)
- SEC63 (SEC63 protein translocation regulator)
- AP3S1 (adaptor related protein complex 3 subunit sigma 1)
- PGM3 (phosphoglucomutase 3)
- MARCHF6 (membrane associated ring-CH-type finger 6)
- CASC3 (CASC3 exon junction complex subunit)
- SNRNP200 (small nuclear ribonucleoprotein U5 subunit 200)
- NDFIP1 (Nedd4 family interacting protein 1)
- VAPA (VAMP associated protein A)
- UBE2O (ubiquitin conjugating enzyme E2 O)

Decreased expression (100):
HSP90AA1, ASPH, DCBLD2, POTEF, TMSB10, ZFP36L1, NUCKS1, FHIT, EGR1, CD44, TPM4, PKM, LAMC2, ALCAM, PSD3, KRT7, IMMP2L, HMGA2, SVIL, RAD51B, NDRG1, ACTG1, BPTF, HMGA1, RBMS3,
PMEPA1, BICD1, MACROD2, UACA, PTMA, ACTN4, PABPC1, PFN1, PAX8, TOP2A, GAPDH, CBX3, WWOX, VCL, IGFBP3, LAMA4, ITGA6, SIPA1L3, BRIP1, SMYD3, LRRFIP1, VMP1, CCND1, MT2A, RUNX1,
YWHAB, EREG, VCAN, HELLS, DARS1, TUBA1B, TBC1D5, SKAP2, PCED1B, AGAP1, CREB5, CAPN2, ATG7, F3, ITGA2, ZFHX3, PATJ, SH3KBP1, LPP, GNAS, SMC4, ATXN1, TBC1D8, LRBA, SUMF1,
YWHAZ, ATRX, TPI1, DLC1, MYADM, SRGAP1, DIAPH3, HSP90AB1, NT5E, CLDN4, DIAPH2, PRELID2, MACC1, S100A6, PTPRK, MAML2, MBNL1, TXNRD1, TAPBP, SMC1A, TPT1, HSPD1, RBM25, MYO1E, LDHA
